Organism: Homo sapiens
Source: Enrichr library LINCS L1000 Chem Pert
Set type: genes differentially expressed after treatment with a drug or compound
Resource: https://clue.io/

Up-regulated or higher (40):
ACTL7A, ADD3, ADM, AKAP13, AKT3, ALDH3A1, ARAP2, ARHGAP28, ARID1A, BHLHE40, CA4, CARMIL1, CASQ1, CCR9, CHCHD7, CRAT, CRIM1, CYSLTR2, DCAF11, DCAF6, DSP, ELK4, EPHA3, HDAC6, IDH2,
INPP5K, KBTBD11, KIAA0509, LRPAP1, MCTP1, MTERF3, NPEPL1, NPM1, PDE4DIP, PTK2B, REEP4, RPA1, SMNDC1, SMYD3, TCF12

Down-regulated or lower (14):
ABCC8, ALMS1, ATP2B2, ATP6V0A2, BBS4, CASP6, CEP68, CHKA, DAXX, DUSP4, GRID2, MAPKAPK2, PRKAR1B, TFDP1

Set: CPC012 PC3 6H-BRD-K51791390-10.0
